# CPC010 HEPG2 6H-BRD-K86492010-10.0

Organism: Homo sapiens
Source: Enrichr library LINCS L1000 Chem Pert
Set type: genes differentially expressed after treatment with a drug or compound
Resource: https://clue.io/

Up-regulated or higher (54):
- ADCK2 (aarF domain containing kinase 2)
- ADH5 (alcohol dehydrogenase 5 (class III), chi polypeptide)
- AGO2 (argonaute RISC catalytic component 2)
- AHR (aryl hydrocarbon receptor)
- ALDH3A2 (aldehyde dehydrogenase 3 family member A2)
- APBA1 (amyloid beta precursor protein binding family A member 1)
- BNIP3 (BCL2 interacting protein 3)
- BRD3OS (BRD3 opposite strand)
- C1orf35 (chromosome 1 open reading frame 35)
- CALU (calumenin)
- CCDC106 (coiled-coil domain containing 106)
- CD3E (CD3 epsilon subunit of T-cell receptor complex)
- CREB1 (cAMP responsive element binding protein 1)
- DKK3 (dickkopf Wnt signaling pathway inhibitor 3)
- DLEC1 (DLEC1 cilia and flagella associated protein)
- DPT (dermatopontin)
- DTNA (dystrobrevin alpha)
- EPB41L3 (erythrocyte membrane protein band 4.1 like 3)
- GABPB1 (GA binding protein transcription factor subunit beta 1)
- GTF2H2B (general transcription factor IIH subunit 2B (pseudogene))
- HAVCR1 (hepatitis A virus cellular receptor 1)
- HEATR1 (HEAT repeat containing 1)
- HMOX1 (heme oxygenase 1)
- HNRNPR (heterogeneous nuclear ribonucleoprotein R)
- HSPG2 (heparan sulfate proteoglycan 2)
- HTR5A (5-hydroxytryptamine receptor 5A)
- HUNK (hormonally up-regulated Neu-associated kinase)
- HUS1 (HUS1 checkpoint clamp component)
- IFNGR1 (interferon gamma receptor 1)
- IL12A (interleukin 12A)
- IL6ST (interleukin 6 cytokine family signal transducer)
- ITGB3 (integrin subunit beta 3)
- ITGB5 (integrin subunit beta 5)
- KLK8 (kallikrein related peptidase 8)
- MTCL1 (microtubule crosslinking factor 1)
- MTMR1 (myotubularin related protein 1)
- NCAPD2 (non-SMC condensin I complex subunit D2)
- NHLRC2 (NHL repeat containing 2)
- NPHP4 (nephrocystin 4)
- NSUN6 (NOP2/Sun RNA methyltransferase 6)
- PCLAF (PCNA clamp associated factor)
- PID1 (phosphotyrosine interaction domain containing 1)
- PMP22 (peripheral myelin protein 22)
- PMPCA (peptidase, mitochondrial processing subunit alpha)
- PNLIPRP2 (pancreatic lipase related protein 2 (gene/pseudogene))
- PRDM16 (PR/SET domain 16)
- SKIC2 (SKI2 subunit of superkiller complex)
- SLC5A6 (solute carrier family 5 member 6)
- SMC1A (structural maintenance of chromosomes 1A)
- ST3GAL6 (ST3 beta-galactoside alpha-2,3-sialyltransferase 6)
- THY1 (Thy-1 cell surface antigen)
- TRIM44 (TRIM family member 44)
- TRPM3 (transient receptor potential cation channel subfamily M member 3)
- WDR7 (WD repeat domain 7)

Down-regulated or lower (46):
- ACADL (acyl-CoA dehydrogenase long chain)
- ADGRB1 (adhesion G protein-coupled receptor B1)
- AGGF1 (angiogenic factor with G-patch and FHA domains 1)
- AGXT (alanine--glyoxylate aminotransferase)
- AMZ2 (archaelysin family metallopeptidase 2)
- APOOL (apolipoprotein O like)
- ARFRP1 (ARF related protein 1)
- ARHGAP28 (Rho GTPase activating protein 28)
- ARID3B (AT-rich interaction domain 3B)
- ASGR2 (asialoglycoprotein receptor 2)
- ASMT (acetylserotonin O-methyltransferase)
- ATG12 (autophagy related 12)
- BAHD1 (bromo adjacent homology domain containing 1)
- BATF (basic leucine zipper ATF-like transcription factor)
- BBS4 (Bardet-Biedl syndrome 4)
- BCL2 (BCL2 apoptosis regulator)
- BTC (betacellulin)
- BUB1 (BUB1 mitotic checkpoint serine/threonine kinase)
- C6orf62 (chromosome 6 open reading frame 62)
- CA12 (carbonic anhydrase 12)
- CD7 (CD7 molecule)
- CDC42 (cell division cycle 42)
- CDK13 (cyclin dependent kinase 13)
- CEP135 (centrosomal protein 135)
- CLCN7 (Cl-/H+ antiporter 7)
- COPB2 (coat protein complex I subunit beta 2)
- CYP3A43 (cytochrome P450 family 3 subfamily A member 43)
- DNAH3 (dynein axonemal heavy chain 3)
- DNAJC9 (DnaJ heat shock protein family (Hsp40) member C9)
- DSG2 (desmoglein 2)
- ELK1 (ETS transcription factor ELK1)
- EP400 (E1A binding protein p400)
- EPRS1 (glutamyl-prolyl-tRNA synthetase 1)
- FPGS (folylpolyglutamate synthase)
- H4C4 (H4 clustered histone 4)
- NAXD (NAD(P)HX dehydratase)
- NTRK2 (neurotrophic receptor tyrosine kinase 2)
- OR7C1 (olfactory receptor family 7 subfamily C member 1)
- OXCT1 (3-oxoacid CoA-transferase 1)
- PGRMC1 (progesterone receptor membrane component 1)
- RAB11FIP2 (RAB11 family interacting protein 2)
- RAB27A (RAB27A, member RAS oncogene family)
- SEC61A2 (SEC61 translocon subunit alpha 2)
- SNTB2 (syntrophin beta 2)
- ZNF814 (zinc finger protein 814)
- ZNF816 (zinc finger protein 816)
